Organism: Mus musculus
Source: Enrichr library RNAseq Automatic GEO Signatures Mouse
Set type: genes differentially expressed between conditions of a GEO RNA-seq study

Up-regulated or higher (250):
2900026A02Rik Acta2 Actn1 Adgrg6 Adgrl3 Adss1 Aebp1 Akip1 Aldh3a1 Angpt1 Apol10b Aqp1 Arhgef3 Arl6ip1 Dok1 Asap2 Atxn1 Azin1 B4galnt4 Bhlhe22 Bok Bpgm Btbd2 Btg1 C1qtnf1
Cacnb3 Card19 Cavin3 Cbr2 Cd248 Cdc42ep1 Cdk19 Cdkn2c Cdyl Cenpm Chst11 Cirbp Clic1 Clu Cnn2 Col18a1 Col4a1 Colec12 Coro1c Crabp2 Crip1 Csad Csrp1 Csrp2 Ctsz
Cx3cl1 Cyb5r3 Cyba Dazap2 Dbn1 Ddx3y Decr1 Dipk2a Dnajc27 Dstn Dtx4 Egfr Emx2 Epas1 Nbl1 Epb41l4b Ephb6 Epop Errfi1 Esyt1 Ext1 Fam117a Fam43a Fbxo5 Fdx1
Fgd3 Fhl1 Fhl2 Fhod3 Fmnl2 Fmnl3 Foxf2 Foxq1 Frmd6 Fsd1l Fstl1 Fut8 Fzd1 Gas1 Gata6 Gm7334 Gng11 Gnpda2 Gpr137b Gsdmd H2ax H2az2 Hace1 Has1 Hck
Hdgfl3 Hes6 Hmgcs1 Hoxa7 Htra1 Idi1 Idi1-ps1 Igfbp3 Itga6 Itgb3 Itgbl1 Kalrn Kcnab1 Kcnf1 Elk3 Kcnk5 Kif21a Kifbp Lama4 Lasp1 Letmd1 Lgals7 Lima1 Lims1 Loxl1
Loxl3 Lrp5 Lrrc8c Lsp1 Ltc4s Ly6e Maf Map1lc3a Mcrs1 Mgp Micu2 Mindy1 Mmp11 Mpzl1 Msrb3 Msx3 Mxd3 Myg1 Net1 Neto2 Nlrp2 Notch1 Npy2r Nt5dc2 Nudt9
Nusap1 Olfml3 P3h3 Padi2 Palld Parp8 Pbxip1 Pcdh9 Pcdhb17 Pcsk9 Pdlim5 Pdlim7 Pgpep1 Phldb2 Pi15 Pkp1 Pmepa1 Podxl Polm Prdm16 Prr13 Cap1 Psca Ptgfrn Pthlh
Ptms Ptp4a3 Ptpdc1 Rab32 Rassf3 Rdh10 Rgl1 Rhoj Rin2 Ripk3 Rnpepl1 Robo2 Ror2 Samd5 Sash1 Scx Sdc3 Sfrp1 Sfxn3 Shisa4 Sirt1 Skil Slc14a1 Slc16a11 Slc45a4
Smarca2 Smoc2 Smpdl3b Socs3 Sorbs1 Sox2 Sox4 Spn Spsb1 Sqor Ssh3 Sstr2 St6gal1 Stmn1 Stmn2 Synpo2 Tafa1 Tagln2 Tbx18 Tfap2a Tgfb1i1 Tgfbi Tgif2 Tgm2 Timp3
Tmem106c Tmem117 Tmem119 Tmem132a Tmem185b Tmem200b Trbc2 Tspan2 Ttc28 Ttc39b Ttyh3 Tuba1a Ucp2 Ulk2 Unc5b Usp22 Vgll3 Wdr1 Wnt10b Xkr5 Xlr3a Xylt1 Zcchc24 Zfp503 Zfp704

Down-regulated or lower (250):
Atp6v1b2, Frrs1, Arap2, Sord, Sephs2, Zfp1004, Itgb5, Dhrs9, Obsl1, Tmem45a, Hs3st1, Il2rg, H2-D1, Rab3gap1, Nudt19, Itgb7, Slco1a5, Zic2, Rhox2h, 1700024B05Rik, Ccl2, Serpina1c, Rtn2, Cd209c, Noct,
Clstn1, Ankrd1, Gk, Lcorl, Rcor2, Klhdc8a, Slfn3, Gtf2h1, Lgals3bp, Ogdhl, Sod3, Hmox1, Csprs, Stc2, Lrp11, Xpo6, Zfp977, Snai2, Gm2163, Inka2, Fam171a1, Itm2c, Nopchap1, Steap1, Cd84,
Msln, Cd300lb, Cyb5r1, Csde1, Clcn5, Ahcyl1, Ero1a, Cldn6, Insyn1, Ccng1, Sncg, Map1a, Fam171b, Sema6b, Zfp1005, Gde1, Mapk8ip1, Nkx2-5, Chpf, Elavl2, Znrf2, Urb1, Klf8, Nmt2, Ssh2,
Gemin5, Gpc4, Ca12, Vgf, Dynap, Tspan9, LHFP, Slc38a6, Magea8, Baz1a, Sema6d, Ccl7, Usp31, Osr1, Bak1, Cfap77, Cpox, Ankrd27, Pdgfc, Tfpi, Gask1b, Usp17le, Efna5, Hsph1, Gm13230,
Nmnat2, Ak4, C1s1, Shroom2, Fat1, Pvr, Itga3, Oga, Prr5l, Thrb, Ccne1, Mgat4a, Dusp4, Hsp90aa1, Metrn, Slc7a5, Nrp1, Fam107b, Ott, Gm14418, Calcrl, Naip2, Isg15, Abcc4, P4ha2,
Armcx1, Xlr3c, C1ra, Krt80, Gulp1, Gm2635, Cyp2c55, Gimap9, Hapln4, Nlk, Igf2bp1, Nomo1, Trim54, Nol4l, Arhgap29, Ccdc91, Stambpl1, Mtmr10, Tinagl1, Steap2, Odc1, Slc19a2, Tead4, Apcdd1, Sec16b,
3830403N18Rik, Setx, Serpinh1, Magea13, Abcb1b, Casp1, Rnf128, Fkbp10, Nlrc5, Pabpc4, Ccl5, Ifit1, Gm15085, Il33, Zfp365, Phgdh, Clec2f, Sh2b3, Ca9, Vmn1r139, Tbc1d16, Fras1, Vcam1, Tmed8, Nlrp4e,
Ly9, Brsk2, Pgm2, Tufm, Plod3, Usp17la, Slc25a33, GM10040, Chst1, Akt2, Stk40, Hk2, Smoc1, Dcaf8l, Slc1a5, Ldlrad3, Kdm5b, Pdk3, Uba1y, Cst6, Scg2, Or2y7, Cryab, Plod2, Tnfrsf22,
Plppr2, Mlkl, Snx8, Pkia, Rnf145, Pear1, CR974586.6, Apol9a, Ppp1r15a, Agpat1, Gm773, Wdr31, Alcam, Ptprn, Rhox5, Tbx4, Aldoa, Inppl1, Man2b2, Gm3883, Emilin2, Prcp, Zfp850, Pwwp3b, Trim30d,
Sgip1, Thsd4, Dpp7, Tmlhe, Bex3, Pacrg, Bcat1, Dppa2, Wdr3, Dmp1, GM9864, Aim2, Sars1, Pid1, Gm10439, Kcnk3, Gm15128, Tnfrsf23, Pcbp4, Esyt3, Glce, Prodh, Pter, Loxl4, Magea10

Set: Investigtion Focal Adhesion Fak GSE147670 1
Study: GSE147670
